# GSE95688 7 V 2 GLUTATHIONE MOUSE

Organism: Mus musculus
Source: Enrichr library RummaGEO DrugPerturbations 2025
Set type: genes differentially expressed after treatment with a drug or compound
Resource: https://rummageo.com/

Up-regulated or higher (959):
Inpp1, Ccdc82, Nedd9, Myo6, Bicc1, Atp2b1, Specc1l, Dnajc10, Sf3b1, Klc2, Prkg1, Hnrnph2, Cdip1, Mr1, Ptgfrn, Fam13a, Top1, Slc16a3, Add3, Oxct1, Fmo1, Brox, Ca8, Stat2, Suco,
Slc6a15, Osmr, F2r, Rin2, Chrdl1, Gpr146, Cdk17, Kcnh3, Slc22a5, Zfp740, Cchcr1, Scube3, Mrgprf, Cul7, Lgals9, Olfml2a, Shmt2, Pck2, Pnp, Fbxl12, Lipa, Arpc1b, Pxdn, Slk, Gprc5c,
Pfkp, Plxnb1, Slc22a17, Espn, Slc3a2, Cgn, Sav1, C1rl, Hnrnpl, Setd5, Ncam1, Rhbdf1, Tra2a, Kcnk5, Foxp1, Rigi, Tlr2, Loxl1, Card10, P2rx6, Rbm39, Amotl2, Arhgap17, Incenp, Thoc2,
Crim1, Zfp36l2, Tulp3, Nr1d1, Hemk2, Draxin, Trpm7, Usp11, Arhgap27, Chpf, Cdk14, Kank1, Dhx9, Ndc1, Golim4, Bbx, Rab3il1, Gprasp1, Fcgrt, Rpn1, Usp35, Slc9a6, Ccdc88c, Kcnab1, Trp53inp2,
Lypd6, Fhod1, Gpc4, Edar, Gsk3b, Srsf7, Heg1, Fbxo2, Tmem176b, Tcaf1, Map2, Fstl1, Wee1, Smo, Sdc2, Brd9, Kcnn3, Macroh2a1, Ncapd2, Enox1, Hap1, Hs2st1, C1galt1, Fmo4, Tnrc6a,
Ajuba, Dpy19l1, Slc35a1, Pik3c2a, Bsg, Nbea, Rbbp6, Chd3, Chrm1, Rasgrf1, Sorl1, Lmo4, Galc, Pcnx1, Rab27b, Fam3c, Slc25a30, Ehmt1, Ikbkb, Zfp318, Stxbp5, Cilp2, Dab1, Hacd3, Rab34,
Tkt, Ccnd2, Ptpn14, Pgghg, Plppr2, Elfn1, Arap2, Plekhg3, Arsi, Ptprk, Pcyt1b, Cspp1, Notch1, Nmt2, Dennd2b, Rbm28, Mesd, Ublcp1, Spint2, Megf11, Ppp6r3, Dennd4a, Rbms1, 6430548M08Rik, Skil,
Arsb, Rasl12, Col6a2, Dstn, Tia1, Lasp1, Slc25a36, Nfkbiz, Pard6g, Osbpl2, Arhgef5, Fus, App, Asic2, Alad, Itga3, Slc12a2, Atl3, Cmtm4, P2ry2, Elp4, Zfp827, Msh6, Limch1, Vhl,
Necab1, Adamts5, Epb41, Far1, Pcgf2, Igf2bp1, Ggt1, Inpp5f, Abat, Ldha, Pld1, Cadps2, Ahdc1, Slc38a2, Ap3b2, Man1c1, Stc2, Grin2c, Susd2, Ppp2r1b, Bcl9, Aco1, Nfat5, Asb2, Csad,
Antxr1, Nceh1, Srsf2, Cdon, St3gal5, Mcm6, Cavin2, Cldn12, Lurap1, C1qtnf6, Atp8b2, Hmgb2, Myo7a, Trim35, Meis1, Ephb3, Ccn2, Chchd10, Chic1, Dock6, Tmem164, Tns2, Pomgnt1, Crtap, Serinc3,
Esyt3, Folr1, Ugdh, Prpf8, Akap8, Nrg2, Sema3f, Rnft1, Cnksr3, Fkbp10, Frmpd1, Tfap2a, Gpx7, Elf4, Spon1, Smagp, Lifr, Cemip2, Cdv3, Clstn1, Map2k1, Prkar2b, Srsf1, Cd276, Tcf7l1,
Swap70, Pdgfb, Atp1b3, Lrp4, Igfbp7, Agtrap, Jam2, Adcy6, Lacc1, Cdk6, Pdgfra, Zc3h7b, Igsf9b, Rbm12, Atp1a1, Parp12, Abca5, KIAA1614, Inppl1, Ddx5, Ppt1, Col4a4, Dnajc6, Cyb5r1, Ano6,
Abo, Mapk9, Adamts4, Arhgap18, Ddah1, Angel2, Atl1, Glce, Spta1, Tor1b, Vwa7, Proser2, Lpcat3, Kcnh1, Lrrk1, Zfp697, Prkcq, Kbtbd11, Ak3, Neo1, Trpm1, Map3k21, Rasa4, Galnt2, Steap2,
Elmod1, Tafazzin, Rdh10, Grk3, Notch2, Rab7b, Tnks, Gramd2b, Tacr1, Fzd1, Mapkapk2, Epas1, Tfrc, Coxfa4l2, Golph3, Ppfibp2, Nfatc4, Mrtfb, Dcaf17, Enpep, Plekhh2, Aldoa, Atp1b1, Ddr2, Nup93,
Samd14, Aldoc, Fam169a, Llgl2, Fez1, Pik3r1, Htra3, Jph2, Zfhx3, Cfi, Ccdc106, Pds5b, Pcdh19, Ttyh3, Gns, Cd82, Olfml3, Asph, Slc27a1, Rspo3, Wscd1, Olfml2b, Robo1, Cds2, Emilin1,
Ca14, Afap1l2, Chrna6, Pgrmc1, Phldb2, Timp2, Slc9a1, Cbx6, Mmp14, Pdcl, Ckap4, Actn1, Myh9, Map1a, Txndc5, Ddi2, Cntn6, Zkscan2, Mtap, Evpl, Bdh2, Slc22a23, F11r, Tmed8, Erap1,
Efna5, Slc12a5, Nynrin, Psap, Pfkm, Dock7, Fermt2, Kirrel1, B3glct, IFI27L2, Aldh2, Bche, Fzd7, Chrnb1, Hnrnpa2b1, Col27a1, Nrm, Phlpp2, Bmp1, Pygl, Dpysl4, Stard13, Cdc42ep3, KIAA0930, Extl3,
Mcl1, Tmem260, Rhoq, Cx3cl1, Maff, Col4a2, Vasn, Smad7, Phyh, Osbpl5, Arrb1, Tmem37, Phgdh, Agrn, Crtc3, Cd63, Mprip, Sost, Hunk, Ttc28, Plch1, Ror1, Laptm4a, Nectin3, Rap2b,
Lix1l, Sparc, Smpd4, Catsperg2, Prrt4, Igfbp2, Mtss2, Hbegf, Tpcn2, Arhgap24, Xpot, Slc43a3, P3h4, Bltp2, Zmpste24, Micall2, Lrig1, Tmem184b, Fnbp1l, Adgrb2, Spon2, Got1, Kank2, Ric1, Hdhd5,
Kcna5, Limk2, Ccn1, Rab2b, Rpn2, Gprc6a, Cyria, Asxl2, Glis2, Pafah2, Plxnd1, Slc38a3, Ccnjl, Cdk20, Mfap2, Lix1, Slc8b1, Esyt1, Mdfic, P4ha2, Slc4a2, Wbp1l, Mboat7, Adgrb1, Drp2, Dpysl2,
Lpin2, D5Ertd579e, Ddah2, Ssrp1, Srsf11, Ermp1, Slc35f3, Traf4, Khdrbs1, Pnma8b, Spats2, Dusp15, Sema4b, Cbx5, Endod1, Sin3a, Nlgn2, Melk, Foxp4, Dstyk, Ddr1, Sorcs2, SERHL2, Ctsl, Arhgef19,
Pnisr, Mgarp, Copb1, Pfkl, Speg, Frk, Guf1, Mxra8, Tns1, Ildr2, Dlc1, Frmd6, Tent5b, Tesk2, Mpdz, Aldh4a1, Foxm1, Mycbp2, Tsc22d1, Kcnk1, Zfp521, Ist1, Cpsf6, Peli3, Plpp1,
Acsl5, Cd9, Ca2, Itprip, Nudt5, Fnbp1, Ltbp3, Hmgn1, Myl2, Uaca, Raver2, Prodh, Pik3r3, Ncald, Zfp422, Lmbr1, Emsy, Msx1, Glul, Cavin1, Tnfrsf1a, Pkm, Mab21l1, Pm20d1, Nxph4,
Cep164, Fgf11, Camk2n1, Tpm1, Abhd2, Gm2a, Tmem87a, Lpp, Npnt, Mtor, Rps6ka3, Zfp462, Src, Tgfbr3, Sv2a, Ddhd1, Lgr4, Mpp2, Heph, Cnn2, Bcl6, Zdhhc15, Tet2, 2900026A02Rik, Sh3rf1,
Nxf1, Siae, Zfp445, Tmem19, Mme, Haus4, Calu, Xpr1, Aopep, B4gat1, Gpr153, Mpp1, Medag, Chrm3, Golgb1, Ero1a, Fndc3a, Ganab, Ywhaz, Mettl21a, Hp1bp3, Zfp354c, Tapbp, Cpxm1, Erlin2,
Ankrd6, Mdp1, Slc40a1, Smad3, Rbm20, Fkbp14, Tanc1, Anxa11, Sel1l, Pgam1, Rnd3, Ogt, Pofut2, Slco5a1, Fbln5, Map4k5, Septin4, Plekha1, Stxbp2, Pla2g4a, Smchd1, Znrf3, Prpf38b, M6pr, Acsf2,
Lrba, Snrnp70, Nfrkb, Krt19, Cited2, Spata13, Rbm3, Tmem98, Slc37a3, Map7, Slf2, Rbfox2, Foxred2, Suclg2, Hmgn2, Aqp4, Znrf2, Auts2, Gpx8, Ctsb, Mbtps1, Ewsr1, Xylt2, Thrb, Rara,
Slc41a1, Inafm2, Otulinl, Hmcn1, Myo5b, Sh3tc1, Rcan1, Man2b1, Golga7, Arhgef2, Gabbr1, Tdg, Tram2, Acox1, Pard3, Morc3, Scai, Dpy19l3, Stk10, Abi3bp, Clptm1l, Srek1, Pogz, Fndc3b, Zfp219,
Lpcat2, Hacd4, Samd4, Rcn3, Tgfb2, Myof, Erg28, Dzip1l, Nt5dc2, Hes1, Cgnl1, Srsf5, Helz, Itm2c, Slc7a8, Ubr1, Pls3, Tnik, Tcf12, Zfp618, Stat3, Lca5, Ttc17, Rhou, Copg1,
Nudt4, Lrig3, Braf, Tec, Zfp185, Cnnm1, Dock9, Hjurp, Pax6, Plcg1, Slc18b1, Lpgat1, Slc35b4, Rbl1, Cant1, Slc38a4, Tnpo1, Rab20, Fam181a, Sdc4, Uggt1, Slc2a1, Nrgn, Sp1, Ntn4,
Scel, Map3k1, Krabd3, Kcnj13, Fam162a, Tm4sf1, Kdm5b, Igsf3, Ankmy2, Galnt18, Galnt7, Hnrnph1, St8sia2, Nbn, Ak4, Isyna1, Chdh, Shisa5, Dapk1, Xylt1, Clk2, Ikzf4, Slc7a6, Akr1b1, Marchf8,
Myl9, Enpp1, Reep5, Dtx4, Btg1, Coq10b, Slc16a1, Nisch, Utrn, Slc15a2, Cdc42ep1, Erbin, Tmem18, Ifngr1, Serinc5, Nin, Cdca7, Pdcd11, Mgat4a, Ackr3, Map1lc3a, Tmpo, Vcl, Ctps1, Atp2b4,
Kif21b, Itgav, Qpct, Sinhcaf, Tspan31, Pld3, Podxl, Bcl9l, Caskin2, Ptprd, Prdm9, Mat2a, Pcp4l1, Prkci, Daam2, Scarb1, Bclaf1, Tmem176a, Tspan6, Cpe, Etnk1, Dnal1, Zfp710, Lman1, Slc26a1,
Ep400, Wsb1, Nrep, Ints7, Cdkl5, Tmem51, Fgf1, Kremen1, Nrarp, Dcbld2, Twsg1, Dcaf7, Bnip2, Prrx1, Asap2, Reck, Plod2, Pak3, Tuft1, Vsnl1, Flna, Fam168a, Helz2, Afap1, Galm,
Colgalt1, Hdac6, Strn, Sptlc1, Gnl3l, Psme1, Entpd7, Lama2, Arhgef40, Itga5, Foxo1, Phactr4, Tgfa, Ocrl, Pdk2, Sirpa, Colgalt2, Ppt2, Amotl1, Megf8, Tctn2, Pdpn, Ephx2, Chd6, Hif1a,
Slc5a3, Fzr1, Fam171b, Slc7a4, Mfsd2a, Wwtr1, Lamb3, Adamts10, Mafb, Rras2, Dcp1a, Arid5b, Cdhr4, Sf3b3, Fnbp4, Jdp2, Zmiz1, Ctso, Itpripl2, Pou6f1, Galnt10, Mims2, Gpc1, Ap2b1, Ldhb,
Rbck1, Col4a6, Fry, Cthrc1, Zc3hav1, Parm1, Wdr6, Fam91a1, Plekhb2, Cmtm6, Lrtm2, Porcn, Tapt1, Snapc1, Golm1, Fam20b, Mthfd1, Plcb4, Abcc4, Lrp10, Arglu1, Cp, Six5, Dennd4b, Prkcsh,
Slc7a11, Ptpn13, Cdsn, Inhba, Gja1, Depdc1b, Hnrnpa1, Impa1, Plxnb2, Pigq, Hdac7, Zfp579, Cmtm3, Ifi35, ZNF660, Tasor, Igsf8, Daam1, Anxa1, Tgif1, Acox3, Cubn, Ninl, Fam135a, P3h3,
Tbc1d8b, Lamc1, Irak2, Gpr137c, Pcdhb14, Klhl7, Smarca5, Luc7l2

Down-regulated or lower (1044):
Aagab, Aatf, Aatk, Abca2, Abcc6, Abhd12, Abi1, Ablim1, Abtb2, Abtb3, Acadm, Acbd5, Acbd6, Acot13, Acta2, Actr10, Actr1a, Actr3, Adam10, Adam9, Add2, Adgra2, Adgrl2, Adi1, Adrm1,
Aff3, Aggf1, Ahsa1, Aimp1, Ak2, Akap12, Akirin1, Akt1s1, Aktip, Alkbh5, Alkbh6, Amer1, Amph, Amz1, Amz2, Anapc13, Anapc2, Ank, Ankar, Ankrd40, Ap2a1, Ap2m1, Ap3b1, Ap3s1, Apba1,
Apbb1, Apex1, Apip, Aqp5, Arf1, Arf5, Arfgap2, Arhgap12, Arhgap31, Arhgap42, Arhgef10l, Arid3b, Arih1, Arih2, Ark2c, Arl1, Arl4a, Armc1, Armc6, Arpc2, Arpc3, Arpp19, Arvcf, Ascc1, Ascc2,
Ascc3, Asdurf, Asrgl1, Atg10, Atg3, Atmin, Atp11c, Atp2c1, Atp5f1c, Atp5f1d, Atp5f1e, Atp5if1, Atp5mc2, Atp5mf, Atp5pb, Atp5pd, Atp5pf, Atp6v1g1, Atraid, Aup1, Aurkaip1, Axin1, B3gnt5, B4galt6, Babam1,
Bag1, Bag6, Basp1, Bcar3, Bcat2, Bccip, Bckdha, Bcl7b, Bfsp2, Bin1, Blvra, Bmp2k, Bod1, BOLA2B, Bola3, Bpnt1, Brsk1, Brsk2, Bsdc1, Btf3, C8a, Ca11, Cab39, Cacna1d, Cacng4,
Cacybp, Calm3, Caprin1, Caprin2, Carhsp1, Cars1, Castor1, Ccdc117, Ccdc124, Ccdc174, Ccdc66, Ccdc85c, Ccl27a, Ccng1, Ccs, Cct2, Cct4, Cct5, Cct7, Cdc37, Cdc42ep4, Cdk9, Cdkn1c, Cdnf, Celf1,
Celsr1, Cep131, Cep89, Cerk, Cfdp1, Cfl1, Chchd2, Chchd3, Chchd5, Chchd7, Chmp2a, Chmp4b, Chn1, Chpt1, Chrna5, Chst2, Ciao2b, Clic4, Clip2, Clip3, Cln8, Cltb, Cmc1, Cnrip1, Coa8,
Coasy, Cog2, Cog6, Commd1, Commd3, Coprs, Cops2, Coro2b, Cox17, Cox4i1, Cox7a2l, Cox7c, Cpeb2, Cpz, Crcp, Creld2, Cry1, Csde1, Csnk2b, Cspg5, Csrp1, Ctdp1, Ctnna2, Ctnnbl1, Ctsz,
Cttnbp2, Cul3, Cwc27, Cyp7b1, Cyth2, Dazap2, Dbnl, Dclre1a, Dctn1, Dctn2, Dctn3, Dcun1d4, Ddt, Ddx1, Ddx59, Decr2, Dedd2, Dhx15, Dhx32, Dmd, Dmtn, Dmwd, Dnaja2, Dnajb1, Dnajb12,
Dnajb2, Dnajb6, Dnajc11, Dnmbp, Dohh, Dop1b, Drap1, Dtnbp1, Eaf1, Eapp, Ebna1bp2, Edf1, Eef1a1, Eef1b2, Eef1d, Eef1g, Eef2, Eepd1, Efhd2, Eif2a, Eif2b3, Eif2s1, Eif2s2, EIF2S3, Eif3a,
Eif3b, Eif3d, Eif3e, Eif3f, Eif3g, Eif3h, Eif3i, Eif3k, Eif3l, Eif3m, Eif4b, Eif4e3, Eif5, Eif5a, Eipr1, Eloc, Emg1, Enoph1, Enpp4, Entpd1, Entrep2, Epb41, Epb41l4b, Epha2, Epn1,
Epn2, Erbb4, Esd, Etfa, Etfb, Exd2, Exoc5, Ext1, Fads1, Faf1, Faim2, Fam131a, Fam219b, Fam220a, Fam3a, Fam89a, Fars2, Fau, Fblim1, Fbxl2, Fbxo25, Fbxw2, Fdx2, Fez2, Fip1l1,
Fis1, Fkbp5, Fkbp8, Flad1, Flot2, Flrt2, Flywch1, Fn3k, Fnta, Foxo4, FTL, Fxr1, Fxr2, Rufy3, Gabarap, Gadd45gip1, Gale, Gars1, Gas6, Gatad2a, Gcnt2, Gdi2, Gemin7, Get3, Ghitm,
Gipc1, Gja3, Gjc3, Glmn, Glrx3, Gltp, Gml, Gna12, Gpank1, Gpbp1, Gpd1l, Gpr137b, Gpr160, Gpr27, Gprc5b, Gps2, Gramd1a, Grik3, Grpel2, Gsn, Gss, Gtf2f2, Gtf2ird1, Gtf3c6, H1f0,
H2az2, Hacd2, Hacl1, Hadha, Hagh, Haus1, Haus7, Haus8, Hdgf, Hdgfl2, Hebp2, Herc4, Herpud1, Hikeshi, Hlcs, Hmgcl, Hmox2, Hnrnph3, Homer3, Hopx, Hras, Hsd17b8, Hsf4, Hsp90b1, Hspa4l,
Hspa8, Hspa9, Hspd1, Hspe1, Htra2, Idh3b, Ift25, Ift57, Igdcc4, Ikbkg, Ilk, Immp1l, Impdh2, Inf2, Ing2, Ino80b, Insig1, Insr, Ints15, Ints3, Ints6, Ip6k1, Ipo5, Ipo7, Ipp,
Irf2, Irs1, Isca1, Isy1, Itga6, Itpk1, Ivns1abp, Jazf1, Jcad, Jpt2, Kars1, Kat14, Kat5, Katnal2, Kcmf1, Kcnma1, Kctd12, Kif16b, Kif1a, Kif3a, Kiz, Klf6, Klf7, Klhdc4, Klhl22,
Klhl25, Kmt5a, Kpna1, Kpna3, Kpna4, Kpnb1, Kras, Krcc1, Ksr1, Kxd1, Lamp3, Lamtor2, Lap3, Larp1b, Lctl, Dld, Lgals1, Lims1, Llph, Lman2l, Lnpk, Lonrf3, Lpcat1, Lpin1, Lrp3,
Lrrc1, Lrrc4, Lsamp, Lsm4, Lss, Lysmd2, Maf1, Magi2, Magi3, Mamdc2, Map2k2, Map3k5, Map4, Mapk10, Mapk3, Mapk4, Mapt, Marchf2, Marchf5, Marcks, Mast2, Mast4, Mbd2, Mbd3, Mboat1,
Mcur1, Mdm2, Mea1, Mecr, Med28, Mettl23, Mex3c, Mff, Mgmt, Mgrn1, Micos13, Micu2, Mien1, Mier3, Mitf, Mknk2, Mnat1, Mob2, Mob3b, Mocs2, Morf4l1, Mpnd, Mras, Mrnip, Mrpl11,
Mrpl15, Mrpl18, Mrpl2, Mrpl24, Mrpl28, Mrpl30, Mrpl43, Mrpl45, Mrpl48, Mrpl50, Mrpl52, Mrpl53, Mrps18a, Mrps18c, Mrps26, Mrps7, Mrrf, Msi2, Mtfr1, Mtfr1l, Mthfd2, Mthfs, Mtmr3, Mtpap, Mtpn,
Mtres1, Mtrr, Mxd1, Mxd4, Myh7b, Myo1b, Mypn, Myrip, Nabp2, Napepld, Nasp, Ncaph2, Nckap1l, Ndel1, Ndrg1, Drg1, Ndufa10, Ndufa13, Ndufa2, Ndufa6, Ndufa8, Ndufaf2, Ndufb10, Ndufb7, Ndufb9, Ndufs6,
Ndufv1, Ndufv2, Nek7, Nenf, Nfkbib, Ngdn, Ngef, Ngfr, Nhp2, Nhs, Nhsl3, Nipal3, Nipsnap2, Nit1, Nit2, Nkiras2, Nkx3-1, Nmrk2, Nmt1, Nol12, Nol3, Nop53, Npdc1, Nploc4, Npm3,
Nrcam, Nrg4, Nsa2, Nsmce2, Nucleolin, Nudc, Nudt9, Nyx, Oaz1, Oga, Olfm1, Opa3, Optn, Osbp, Osbpl5, Osgep, Otud7b, Otulin, Pa2g4, Pabpc1, Pacs2, Pacsin2, Pacsin3, Paip1, Paip2b,
Pakap, Pam16, Pank2, Papola, Paqr3, Pard3b, Park7, Parp6, Paxx, Pbx4, Pcbd2, Pcbp2, Pcbp4, Pcdhac2, Pclo, Pcmtd1, Pcnp, Pdap1, Pde10a, Pde8a, Pdlim1, Pdpk1, Pea15a, Peg10, Peli1,
Perp, Pfdn1, Pfdn5, Pfdn6, Pgap6, Phax, Phb1, Pi4k2b, Pigk, Pigp, Pih1d1, Pik3c2b, Pin1, Pink1, Pip4k2a, Pip5k1b, Pithd1, Pitpnb, Pitpnc1, Pkp4, Plec, Plek, Plekhg1, Plin4, Pmpcb,
Pmvk, Pnpla7, Pnpla8, Pold2, Poldip2, Poli, Polr1d, Polr2e, Polr3c, Ppfibp1, Ppia, Ppip5k2, Ppl, Ppm1a, Ppm1f, Ppm1g, Ppp1cb, Ppp1r11, Ppp1r15a, Ppp2r2d, Ppp2r5e, Ppp4r2, Prag1, Prelid3b, Prickle1,
Prkaa2, Prkaca, Prkag2, Prkn, Prxl2b, Psma6, Psmb1, Psmb6, Psmc1, Psmc3, Psmc4, Psmc5, Psmd1, Psmd10, Psmd12, Psmd13, Psmd14, Psmd4, Psmd7, Pstpip2, Ptov1, Ptp4a1, Ptpmt1, Ptpra, Ptprf,
Pum2, Qrich1, Qtman, Rab2a, Rab35, Rabggtb, Rac1, Rack1, Rad23a, Rad23b, Rad54l2, Rag1, Rai2, Rala, Ralgds, Ralgps2, Rap1a, Rbfox1, Rbm17, Rbm38, Rcan2, Reep1, Reep2, Rer1, Rex1bd,
Rfc4, Rgs4, Rhbdd3, Rhbdl1, Ribc1, Rilpl1, Riok3, Rmc1, Rmnd5a, Rnasek, Rnf121, Rnf126, Rnf157, Rnf169, Rnf187, Rnf4, Rnpepl1, Rorc, Rp9, Rpa1, Rpap2, Rpl10, Rpl10a, Rpl11, Rpl12,
Rpl13, Rpl13a, Rpl14, Rpl15, Rpl17, Rpl18, Rpl18a, Rpl19, Rpl21, Rpl22, Rpl22l1, Rpl23, Rpl23a, Rpl24, Rpl26, Rpl27, Rpl27a, Rpl28, Rpl29, Rpl3, Rpl30, Rpl31, Rpl32, Rpl34, Rpl35,
Rpl35a, Rpl36, Rpl36a, Rpl36al, Rpl37a, Rpl38, Rpl39, Rpl4, Rpl5, Rpl6, Rpl7, Rpl7a, Rpl8, Rpl9, Rplp0, Rplp1, Rplp2, Rps10, Rps11, Rps13, Rps14, Rps15, Rps15a, Rps16, Rps17, Rps18,
Rps19, Rps20, Rps21, Rps23, Rps24, Rps25, Rps26, Rps27a, Rps27l, Rps28, Rps29, Rps3, Rps3a1, Rps4x, Rps5, Rps6, Rps6ka2, Rps7, Rps8, Rps9, Rpsa, Rragc, Rragd, Rras, Rtcb,
Rtraf, Rwdd1, Rxra, Rxrb, Rxrg, Ryr2, S100a10, S100a4, S1pr1, Sars1, Scrn2, Sdc1, Sdhb, Sdk1, Sdr39u1, Sec61b, Sec61g, Sel1l3, Selenok, Sem1, Sema6d, Senp2, Serbp1, Serpind1, Sesn3,
Setd3, Sfrp1, Sfxn1, Sgta, Sh3glb1, Sh3glb2, Sipa1l1, Sirt2, Slc24a4, Slc25a22, Slc25a38, Slc25a4, Slc25a48, Slc35b1, Slc35e3, Slc35f1, Slc66a2, Smco3, Smdt1, Smndc1, Sms, Smyd2, Snap91, Snrpg, Snta1,
Sntb2, Snx1, Snx3, Sod1, Sorbs1, Sord, Spart, Spata7, Sphk2, Spire1, Spry1, Spry2, Spsb3, Sptan1, Sptbn1, Sptbn2, Add1, Sri, Srp9, St13, St6galnac3, Stard3, Stim2, Stip1, Stk39,
Stk40, Stoml2, Strap, Stub1, Stx8, Suds3, Sugt1, Sumo1, Sumo3, Supt3, Supt4a, Supt5, Sybu, Synm, Tab2, Tacc2, Tafa5, Tatdn1, Tbc1d10a, Tbc1d22a, Tbc1d23, Tbcb, Tcp1, Tdrd3, Tdrd7,
Tdrkh, Tecr, Tex2, Tfg, Thap4, Thap7, Them4, Timm13, Timm9, Timmdc1, Tirap, Tjp1, Tjp3, Tmcc1, Tmco4, Tmem11, Tmem117, Tmem126a, Tmem134, Tmem170b, Tmem177, Tmem178, Tmem223, Tmem234, Tmem242,
Tmem258, Tmem40, Tmem72, Tmod1, Tmtc2, Tomm20, Tomm7, Tox3, Tpgs1, Tppp3, Tprg1l, Tprn, Traf6, Trafd1, Trappc3, Trappc6b, Trim3, Triobp, Trir, Trmt1, Trmu, Trpt1, Tspan15, Tstd2, Ttc1,
Ttc12, Ttc27, Tuba1a, Tubb4a, Tubgcp2, Tubgcp4, Txn2, Txndc15, Txndc9, Txnrd2, Tyw5, U2af1l4, Ubap1, Ube2b, Ube2d3, Ube2e3, Ube2g2, Ube2k, Ube2m, Ube2o, Ubl4a, Ubl7, Ubqln1, Ubr7, Ubxn1,
Ubxn6, Uchl3, Uchl5, Ufc1, Upf2, Upf3a, Uqcrh, Uqcrq, Use1, Uso1, Usp15, Usp4, Uspl1, Utp3, Vegfb, Vipas39, Vit, Vti1b, Wac, Washc3, Wbp2, Wdr45, Wipi2, Wnt7a, Wnt7b,
Wsb2, Xbp1, Xk, Yaf2, Yars1, Ypel2, Zc3h14, Zc3hav1l, Zcrb1, Zfand6, Zfp24, Zfp524, ZNF358, ZNF688, Zscan20, Zswim5, Zwilch

Study: GSE95688
